Organism: Homo sapiens
Source: Enrichr library L1000 Kinase and GPCR Perturbations
Set type: genes differentially expressed after knockdown, knockout, mutation or overexpression of the named gene
Resource: https://clue.io/

Up-regulated or higher (300):
AAK1, ABCD4, ACADL, ADAM18, ADAM5, ADGB, AFF4, AFG2B, AKAP17A, AKAP5, AKIRIN2-AS1, AMELX, ANKLE2, ANKRD36BP2, ANKRD40, ANKS1B, AP4E1, ARHGEF7, ARL2BP, ASB7, ASCL3, ASMT, BCL11B, BICRA, BLVRA,
BRD1, BRS3, BTBD18, BTG4, BTN1A1, BTN2A3P, BTNL2, CABP5, CAPN10, CBFB, CBLL1, CBX8, CCDC30, CCDC33, CCDC7, CCDC81, CCDC82, CCL13, CD5, CDH20, CDK5R1, CFAP46, CHML, CHRNB4, CLP1,
CNOT2, CNOT9, CNR2, COL19A1, COL4A1, CRIP1, CRISP1, CSF2, CYLC1, CYLD, DEFB126, DELEC1, DLGAP1, DNAAF8, DNAH9, DNAI2, DNAJA4, DNAJC6, DOCK5, DPP3, DRC3, DRD3, DRICH1, DUSP21, DYRK1A,
E2F2, E2F3, EDA, EDDM3A, EFCAB6, EPPIN, FAM13C, FBXO4, FCGR1A, FGF18, FOXD3, FOXN3-AS2, GABPB1, GABRG3, GGA3, GMEB2, GP5, GPR45, GPR75, GPX5, GRM5, GRM8, GSTA3, GTPBP10, GUCA1A,
GUCY1A2, H2BC13, HDGF, HES1, HEXA-AS1, HIC2, HLA-DRB4, HMHB1, HNRNPC, HNRNPK, HS3ST3B1, ID2B, IFNA6, IL17A, IL4, ING1, ING2, INSL6, INVS, ISG20L2, IST1, JAK3, JMJD6, KAT6A, KCND3,
KCNE2, KCNQ3, KHDRBS1, KIAA1654, KLF8, KLHL18, KLHL35, KPNA1, KRT19P2, KRTAP4-7, LATS1, LIG4, LINC00588, LOC100131298, LOC100505960, LOC100506935, LOC100507164, LOC157562, LOC284244, LOC441204, LOC646934, LPAL2, LPAR2, LPL, LRRC37BP1,
LYN, MAFB, MAGEB3, MAP2K5, MAPK11, MAPK4, MAPRE1, MARK4, MATN1, MBL1P, MCF2, MCF2L2, MED31, MICOS10P1, MLNR, MMP17, MMP27, MOCS3, MROH9, MT4, MUL1, MYEF2, MYO7B, NAG18, NCOA6,
NHLH1, NIN, NKX3-1, NOS2, NOX3, NPHP1, NR6A1, NUDC, NUP62, OPRM1, OR2B2, OR2J2, OR2S2, OR7E24, OSBPL7, P2RX2, PCDHA2, PICALM, PIK3R4, PKD2L2, PLA2G2E, PLAGL2, PLCB2, PMS2P4, POLR1F,
PPEF2, PPP2CB, PRAMEF10, PRO2012, PTPN9, PURG, PXDN, RAB22A, RAB35, RAB7A, RAB9BP1, RARB, RARS2, RAVER2, RCAN3, RFPL3S, RFX3, RHEB, RIPPLY3, RLBP1, RNF32, RNF6, RPL28, RRN3P1, SIRPB1,
SKIL, SLC16A5, SLC25A21, SLC35F5, SLC39A9, SLC66A3, SLC6A16, SLC9A8, SMAD4, SMAD5-AS1, SMNDC1, SMPD2, SP2, SP4, SPATA31C2, SRRT, STX2, SYCE1L, SYF2, TAF4, TBC1D22B, TEX12, TEX41, TGFBR1, THAP1,
TIAL1, TICAM1, TIMM50, TMEM121, TMEM183A, TMEM212, TMOD2, TNFRSF10D, TNR, TREM1, TRMT44, TSGA10, TTC21B, TTTY2, TUBB6, UBE2D2, UBE2D3, ULBP1, UNC93A, USP12, USP49, UTY, VHL, VRK3, WDTC1,
ZBED4, ZBTB1, ZC2HC1C, ZKSCAN8, ZNF157, ZNF189, ZNF207, ZNF235, ZNF266, ZNF280A, ZNF286A, ZNF3, ZNF343, ZNF355P, ZNF460, ZNF471, ZNF480, ZNF484, ZNF550, ZNF614, ZNF668, ZNF8, ZNF80, ZNRF4, ZSCAN5A

Down-regulated or lower (300):
RPS29, AGXT, TAOK2, ZBP1, TRIP11, NTN3, ZNF335, AUNIP, RASSF9, PRKACA, GIPR, CROT, RPL9, POMC, SNRNP35, EIF4H, ACADS, GEMIN2, PDE6D, AMELY, HAND2, MOGS, PBRM1, DSCC1, PREB,
CRYGA, NUDT6, CCDC134, DSTNP2, RBL1, MCM3AP-AS1, PRAMEF11, SFRP5, OSGEP, BRCA2, ST7L, NENF, FAM149B1, PRX, CCNE2, PDE11A, NSUN5P1, MON2, NCAPH2, AGFG2, DYRK1B, GNAI1, GJC2, CHRNA6, RPS3A,
PATZ1, SCN5A, NAGLU, MAPK8IP1, MASP1, RBM4B, NCLN, SLC19A4P, IFT38, IFNAR2, FSHB, GIT2, TRAP1, COQ8A, SMG1, CD47, ZNF362, PDIA2, C5AR2, ANGEL1, GHRHR, WDR59, ARNT, GLE1, ACTN3,
RPS7, ZNF174, SNX27, LARGE1, CLN3, PCDHGA8, FGF6, RBM12B, SMARCAL1, DHDDS, FRMPD1, ZKSCAN3, MEG3, RPL37, ARSD, NUMA1, CAPN5, TNK2, PCDHB3, CCHCR1, RALGAPA1, EXOG, KSR1, SGSM3, PCDHGA1,
GPR20, B9D1, CDC25C, DRD2, GPLD1, CLPX, INE1, HDLBP, GABRR2, ZBTB7C, CARF, NIF3L1, INTS7, UBE3B, HUWE1, SGF29, APOL5, H3C3, GFRA3, MAGI1, ESR1, TSR3, SSX3, ANKRD26, GFOD2,
GLRA1, DUS2, MLST8, CDKN2A-AS1, RPL27, POLA2, NLRP1, TREX2, PCDHB11, RGS6, ZNF671, CACNA1I, CEBPE, SMC3, VAMP4, RPL7A, TNFRSF8, ETFDH, SCGB1D2, SLC9A7, CLDN9, FGF21, GNG3, ARHGEF12, PLA2G3,
CRYZL1, POLR2K, INPP5J, FKBPL, CFAP410, SRRM2, DSN1, ATPAF2, CAMKK2, CRYBB2P1, FGF3, LOC100294145, CEP164, COQ6, C22orf46P, KCNH1, HAT1, EEF1AKMT2, ATP7A, FAM182B, OPRL1, PTGER1, ETV7, SIRT5, BICDL1,
FAM66D, GALK2, NAGA, HIC1, OR3A3, DUSP26, HPSE2, PRLR, PCDHGB5, CPT2, ZNF518A, TOX4, REM1, UCP3, RPL3L, ORC3, GPN3, MRPL35, PGLYRP4, ENTPD2, SCAPER, CENPO, RFC1, CYP20A1, PIGO,
TADA2A, TRAPPC9, KCNA4, VPS28, SIL1, MKRN7P, ALOX12B, SEMA4F, HEYL, GRM4, PRKN, ADAMTS13, PEX1, SNAPC3, CNGB3, APC, C11orf68, CA5A, DHX57, ARR3, MRPL19, UFL1, GOLGA2, LOC100131532, TCEAL1,
RMND5B, HLCS, DCLRE1A, SELPLG, ZCCHC4, NPAS1, CNNM4, NFIX, STAM2, MTHFR, FGF16, ZNF248, CSNK1E, PGM5, KPLCE, PPIL6, SLCO5A1, TTC31, MAGOHB, ZNF688, LIG3, RAB3GAP1, ACOT11, FANCA, GPATCH4,
GNAT1, PLAA, PKD1, HDAC6, LRP6, RABGGTA, DHX29, KLK15, PRDM16, HACL2, SOCS3, SLC22A7, PRRG3, JRK, PARP1, CLCC1, ZNF839, PREPL, FRAS1, CEMP1, ADAMTSL2, HFE, NSUN5P2, TFDP3, TIMELESS,
RPS24, CYP2D6, CRACDL, CRCP, LFNG, FRS3, RPS18, HLA-DOA, GPR173, MLLT10, GTF2A1, GPKOW, BTN3A1, OGFOD2, RECQL5, PDK2, TCF20, KNTC1, LMAN2, SUV39H2, SHB, PAX7, KIF20B, EMSY, GPR32

Gene list: CLK4 knockdown 96h HA1E
